Organism: Mus musculus
Source: Enrichr library HDSigDB Mouse 2021
Set type: gene signatures collected for Huntington's disease research
Resource: https://www.hdinhd.org/

Genes (308):
Fez2, Vps35, Cdv3, Hk2, Get1, Thnsl2, Herpud1, Epb41l3, Vav3, Mad2l1bp, Cd33, Ntan1, Bet1, Blm, Ppp2cb, Thap1, Itm2b, Apip, App, Cemip2, Atp5pb, Pgrmc1, Raf1, Sav1, Gadd45a,
Chn2, Eny2, Cox7a2, Bid, Nr3c1, Nfe2l2, Wipi1, Rwdd3, Chic2, Map4k4, Bmp6, Efhc2, Flvcr2, Vnn1, Npl, Gp1ba, Txnrd1, Ptpro, Coq2, Cxcr4, H2aj, Arpc2, Wrnip1, Dicer1, Cklf,
Mrpl18, Tpst1, Slc35f5, Slco4c1, Rps6ka3, Atp6v1d, Creb3, Mrpl39, Pdk4, Pdcd6, Mfsd1, Wbp4, Lactb2, Abhd5, Rtn1, Nek3, Sap30, Rgs2, Grap2, Hbp1, Dnajb6, Ctsc, Sat1, Erich1, Uba3,
Cxcl5, Rheb, Ifngr2, Rsu1, Nampt, Prkag2, Tubb1, Cavin2, Cd9, Cdk2ap1rt, Slc9d1, Wac, Arf4, Nat1, Tspan9, Sdhd, Adcy7, Sptlc3, Nup50, Tmem158, Rp2, Ctnna1, Sdhb, Yme1l1, Cox6a1,
Psen1, Ensa, Snrpb2, Rchy1, Stau1, Cnbp, Zfp36l2, Sh3glb1, Dusp1, Nfib, Snap23, Unc50, Etv3, Hsd17b4, Polr2j, Wdr47, Igfbp2, Rab5c, Ap3s1, Lyst, Pdha2, Htra2, Wipf1, Ikzf5, Vwf,
Mrpl17, Glrx, Scpep1, Arpc3, Cox17, Chmp1b, Tmbim4, Prdx1, Zc3h7a, Eaf2, Ppbp, Taf12, Bik, Cpvl, Ogfrl1, Tbcc, Alox12, Asgr2, Dmac2l, Peli1, Erbin, Cct6a, Parp4, Clec1b, Spcs3,
Mmd, Fbxo22, Dera, Anapc13, Gch1, Fpr3, Cdkn2d, Prdx3, Slc39a6, Snx3, Gpr137b, Tmem165, Epb41l5, Mllt10, Tmem144, Ppm1a, Trim24, Chmp5, Anxa3, Pomt2, Tpm1, Tmsb10, Usp48, Nudt9, Hus1,
Tpm3, Casd1, Me2, Rock1, Fbxl5, Aldh2, Vps54, Pik3c2a, Fkbp1a, Pf4, Etfa, Tns3, Sucla2, Glrx3, Jtb, Samd14, Epor, Srp14, Cyp1b1, Rab4a, Scamp4, Rhob, Dnajc7, Lims1, Stx11,
Hnrnpk, Tbc1d8, Sptlc2, Hmgb2, Gtf2b, Slc16a6, Srp19, Dnaja1, Sft2d2, Idh1, Samsn1, Ptgs1, Fpr-rs7, Abca1, Sftpb, Map1lc3b, Pigf, Pex13, Smchd1, Gtf2h3, Gabarapl2, Stk17b, Ppfia1, Itgb5, Nck2,
Armc8, Prpf40a, Kctd20, Ttf2, Sap30l, F13a1, Mafb, Tor3a, Max, Acsm3, Rab27a, Nme7, Mthfs, Gtf2a2, Nfatc1, Klf13, Atp6v1e1, Usp10, Uchl3, Ssb, Cebpa, Fhl1, Bcl10, Myof, Csnk2a1,
Hpse, Plekhf2, Atp9a, Vim, Fgl2, Mgll, Tnfsf8, Top2a, Ier5, Cyp2u1, Rae1, Alg13, Sparc, Nop10, Ube2g1, Zrsr2-ps1, Snrpd1, Cd36, Myl9, Nup214, Pdha1, Fam131a, Pdss1, Wasf3, Ctdspl,
Srgn, Glipr1, Fos, Ptpn12, Abhd3, Egln1, Nusap1, Anxa1, Tsnax, Ctsz, Rtn4, Nqo2, Col8a2, Tsc22d1, Lin7a, Vcl, Dbi, Med13l, Pdia6, Tmf1, Sdcbp, Acvr1b, Stx7, St3gal6, Tsc22d3,
Il24, Psmd10, Ankrd17, Cd302, Spg21, Mgat4b, Gng11, Ccnc

Set: HD Up-Regulated Genes In Human Blood PMID29652574
Study: PMID:29652574
